LJP006 SKBR3 3H-GSK-1059615-10
Homo sapiens, Enrichr library LINCS L1000 Chem Pert

Set type: genes differentially expressed after treatment with a drug or compound
Resource: https://clue.io/

Up-regulated or higher (36):
TFF3 AGR2 BCL2 CTBP2 COL9A3 TSC22D3 H2BC12L STIMATE ZSCAN18 TMT1A TXNIP MMP12 BTK BLNK CA2 PPARG IFITM1 CRABP1 FYN FABP4 SOD2 PDGFRL VAV3 OSBPL1A FBN2
SFRP1 PLA2G7 COL5A2 H2BC5 ANKRD10 SGK1 CD9 CAV1 RAB40B H2BC12 DDIT4

Down-regulated or lower (21):
S100A7 SFPQ SLPI ACLY EIF5A CXADR GLIPR1 YWHAE S100A9 NKX3-1 FASTKD5 TRIB2 LTF ACTN1 PLK1 AQP3 CYCS KRT7 LCN2 SPRED2 GUCY1A1
